# FGF21

Organism: Homo sapiens
Source: Harmonizome dataset CM4AI KOLF21J CRISPRi Gene Perturbation Atlas
Set type: gene perturbation
Association: gene-gene perturbation associations by differential expression of gene A following perturbation of gene B
Measurement: gene expression by RNA-seq

fibroblast growth factor 21. The protein encoded by this gene is a member of the fibroblast growth factor (FGF) family. FGF family members possess broad mitogenic and cell survival activities and are involved in a variety of biological processes including embryonic development, cell growth, morphogenesis, tissue repair, tumor growth and invasion. The function of this growth factor has not yet been determined. [provided by RefSeq, Jul 2008] (NCBI Entrez Gene Database, 26291)

Increased expression (259):
KCNK7, GNGT2, OTOP1, CELF6, OXT, LIPK, GCSAM, MAMLD1, BTN1A1, OR9Q1, MYOC, SCRT2, KCNC2, PMP2, FBXO39, AOC1, SPEGNB, THSD8, GFY, ABCC11, SOWAHB, GOLGA8R, WFDC13, MZB1, MAP3K7CL,
SLC5A7, KMT2D, ZNF492, SERPINA12, CCR7, LRRD1, CSRP3, OR2A2, ACTRT1, GRM6, RAET1E, TPBGL, EPB42, HLX, COL20A1, BSND, PRSS21, RFPL3, GYS2, ASB12, PRDM13, UBE2U, VSX1, EDDM3A, RGPD3,
TAS2R41, CD69, PLCH2, PAX7, UCP3, PRELP, HORMAD1, TBX18, OR10A4, CYP4A11, CCDC83, ALDH8A1, SKOR1, PERM1, RNASE9, SCPPPQ1, UNC93A, CLDN16, CAPN9, SIM1, OR2T8, FAM220A, TMEM276-ZFTRAF1, TMPRSS3, RDH8,
GPR37L1, CES4A, VSIR, CFAP65, LOC114841035, LOC124902694, GNG5B, CTXND1, CPHXL, MAJIN, TMEM270, GARIN1A, GUCY1A1, MYOCOS, OR51M1, TBX10, HTR3B, OR8D4, OR7C1, CCDC17, TLE6, ARL5C, GGT5, CAPN14, SLFN14,
ACTL10, ZNF436, OLAH, PTP4A1, DMBX1, ABCA9, RNF183, LTF, DLK1, ACE2, ASIC3, RGS21, EXOC3L1, GJD4, INSRR, CD300LG, MMP7, CCL24, GRIN1, OR56A3, OR56A4, AQP9, HHLA2, OR2V2, CXCR4,
C2orf66, KLHL41, CCL27, GFI1B, SLITRK1, SLITRK3, CARNS1, NUTM2F, TBC1D28, TCF21, CMTM5, HGFAC, FOXP1, ZNF366, ERICH6B, GOLGA6C, TRADD, VAV1, PRTN3, F13B, MOBP, RBBP8NL, RAB6C, DDI1, LAMB4,
GCNT3, GALNTL5, B4GALNT2, GSTA2, CD244, CBX8, DDI2, ZCCHC12, P2RX2, P2RX3, LY96, ARL13A, PTHLH, SIGLEC15, CFB, TRPM5, TCN1, TMPRSS13, CEACAM20, ANHX, DCST1, POPDC2, SLC36A3, ASCL3, ANGPTL3,
CD226, A1CF, RBP4, PADI6, PATE1, ANKRD30B, VPREB3, TGM6, TAS2R43, SNTN, IRF2, MCFD2, RIBC1, CLINT1, TUBGCP5, SNX17, TLCD4, SMC4, KCNH7, ZNF18, FERMT1, NPAS2, MPI, GAN, MT1H,
SLC8A3, FAM76B, RELT, ZFAND5, ACSL1, RBM10, SLC25A40, KMT2E, MALRD1, AEBP1, LMO2, COL6A1, KCTD15, ITGBL1, BRINP2, THTPA, TFCP2, ZNF454, SPINK8, SMC6, ZNF100, AP5S1, CD74, PXN, NCMAP,
QPRT, SFXN5, PLXNA2, SLC29A4, ZNF134, TRMT44, SLC35D2, RTN2, KLHDC4, SRP54, NOX3, EFCAB9, OR2A42, RUNX3, TTBK1, OR1F1, SLC7A9, IDUA, SCN7A, CTDSP2, SNX31, RBMS1, MRPS33, CACFD1, ADCY3,
C17orf75, LTBR, FGD6, CCNE2, DEF8, RAB10, SLC45A3, UBE2J1, MRTO4

Decreased expression (109):
- BTN3A2 (butyrophilin subfamily 3 member A2)
- RASA4 (RAS p21 protein activator 4)
- AMIGO1 (adhesion molecule with Ig like domain 1)
- CSDC2 (cold shock domain containing C2)
- ZCCHC18 (zinc finger CCHC-type containing 18)
- CLCF1 (cardiotrophin like cytokine factor 1)
- SPMIP10 (sperm microtubule inner protein 10)
- BTK (Bruton tyrosine kinase)
- TYW1B (tRNA-yW synthesizing protein 1 homolog B)
- CXCR2 (C-X-C motif chemokine receptor 2)
- PEG10 (paternally expressed 10)
- JRKL (JRK like)
- MBOAT4 (membrane bound ghrelin O-acyltransferase MBOAT4)
- FABP12 (fatty acid binding protein 12)
- ROM1 (retinal outer segment membrane protein 1)
- FITM2 (fat storage inducing transmembrane protein 2)
- TRPM1 (transient receptor potential cation channel subfamily M member 1)
- CYP7B1 (cytochrome P450 family 7 subfamily B member 1)
- THEM5 (thioesterase superfamily member 5)
- STAP1 (signal transducing adaptor family member 1)
- ABCC3 (ATP binding cassette subfamily C member 3)
- ACP7 (acid phosphatase 7, tartrate resistant (putative))
- ARMC12 (armadillo repeat containing 12)
- MS4A6E (membrane spanning 4-domains A6E)
- EXTL1 (exostosin like glycosyltransferase 1)
- RANBP3L (RAN binding protein 3 like)
- FBXO47 (F-box protein 47)
- GBGT1 (globoside alpha-1,3-N-acetylgalactosaminyltransferase 1 (FORS blood group))
- MGAM (maltase-glucoamylase)
- INSM1 (INSM transcriptional repressor 1)
- SLC35B2 (solute carrier family 35 member B2)
- FLYWCH2 (FLYWCH family member 2)
- JAKMIP1 (janus kinase and microtubule interacting protein 1)
- HRC (histidine rich calcium binding protein)
- MRPS10 (mitochondrial ribosomal protein S10)
- JAG1 (jagged canonical Notch ligand 1)
- RASSF7 (Ras association domain family member 7)
- BCCIP (BRCA2 and CDKN1A interacting protein)
- ARMC7 (armadillo repeat containing 7)
- FADD (Fas associated via death domain)
- FOXO3B (forkhead box O3B)
- DPH1 (diphthamide biosynthesis 1)
- TBC1D23 (TBC1 domain family member 23)
- ZC2HC1C (zinc finger C2HC-type containing 1C)
- GOLGA3 (golgin A3)
- SCN8A (sodium voltage-gated channel alpha subunit 8)
- LAPTM4B (lysosomal protein transmembrane 4 beta)
- CACNA2D2 (calcium voltage-gated channel auxiliary subunit alpha2delta 2)
- INPP5K (inositol polyphosphate-5-phosphatase K)
- RBM12B (RNA binding motif protein 12B)
- GNRH1 (gonadotropin releasing hormone 1)
- MYO18B (myosin XVIIIB)
- ZNF324B (zinc finger protein 324B)
- TRIM17 (tripartite motif containing 17)
- NFIX (nuclear factor I X)
- EVPL (envoplakin)
- CALCOCO1 (calcium binding and coiled-coil domain 1)
- PAGR1 (PAXIP1 associated glutamate rich protein 1)
- TBC1D25 (TBC1 domain family member 25)
- RPIA (ribose 5-phosphate isomerase A)
- PARL (presenilin associated rhomboid like)
- CDH12 (cadherin 12)
- CNR1 (cannabinoid receptor 1)
- ZNF792 (zinc finger protein 792)
- PGAM2 (phosphoglycerate mutase 2)
- TMEM221 (transmembrane protein 221)
- MCM3 (minichromosome maintenance complex component 3)
- TRAPPC13 (trafficking protein particle complex subunit 13)
- COX5A (cytochrome c oxidase subunit 5A)
- MTM1 (myotubularin 1)
- ING1 (inhibitor of growth family member 1)
- IDO2 (indoleamine 2,3-dioxygenase 2)
- G2E3 (G2/M-phase specific E3 ubiquitin protein ligase)
- FAM161B (FAM161 centrosomal protein B)
- C2CD2L (C2CD2 like)
- UBE3B (ubiquitin protein ligase E3B)
- KLK8 (kallikrein related peptidase 8)
- SEPSECS (Sep (O-phosphoserine) tRNA:Sec (selenocysteine) tRNA synthase)
- LTB4R (leukotriene B4 receptor)
- CLDN1 (claudin 1)
- TRAF5 (TNF receptor associated factor 5)
- IBA57 (iron-sulfur cluster assembly factor IBA57)
- DNPEP (aspartyl aminopeptidase)
- GSTP1 (glutathione S-transferase pi 1)
- VAMP2 (vesicle associated membrane protein 2)
- PRDM4 (PR/SET domain 4)
- UBE2M (ubiquitin conjugating enzyme E2 M)
- SMARCB1 (SWI/SNF related BAF chromatin remodeling complex subunit B1)
- CENPV (centromere protein V)
- KTN1 (kinectin 1)
- WDFY3 (WD repeat and FYVE domain containing 3)
- C12orf57 (chromosome 12 open reading frame 57)
- FANCD2OS (FANCD2 opposite strand)
- NSD2 (nuclear receptor binding SET domain protein 2)
- RALA (RAS like proto-oncogene A)
- USP27X (ubiquitin specific peptidase 27 X-linked)
- AOC2 (amine oxidase copper containing 2)
- ADAMTS18 (ADAM metallopeptidase with thrombospondin type 1 motif 18)
- CAMSAP3 (calmodulin regulated spectrin associated protein family member 3)
- ANAPC4 (anaphase promoting complex subunit 4)
- TRAPPC14 (trafficking protein particle complex subunit 14)
- CAD (carbamoyl-phosphate synthetase 2, aspartate transcarbamylase, and dihydroorotase)
- KLF10 (KLF transcription factor 10)
- STK26 (serine/threonine kinase 26)
- ACE (angiotensin I converting enzyme)
- RMND1 (required for meiotic nuclear division 1 homolog)
- RPS29 (ribosomal protein S29)
- DCBLD1 (discoidin, CUB and LCCL domain containing 1)
- ZGPAT (zinc finger CCCH-type and G-patch domain containing)
